CPC006 VCAP 6H-BRD-K49371609-0.09
Homo sapiens, Enrichr library LINCS L1000 Chem Pert

Set type: genes differentially expressed after treatment with a drug or compound
Resource: https://clue.io/

Up-regulated or higher (81):
BMP2, EDA, C3orf18, CDC14B, PNOC, KCNK1, NEU2, ACKR4, ODAD2, LAMB4, AGRN, PGRMC1, HNRNPA3, TCF12, NRSN2, ATP5PF, NR4A2, CCND3, NALF2, ENPP1, AP1S1, DNAJC22, NOC2L, ITGB4, DUSP22,
BMP8A, DPY19L2P2, PVALB, HSPB6, PVR, RPAP1, H1-10, WDR83OS, RALBP1, AGTR1, SPIDR, PGGT1B, ASPH, CYP1A2, CHRNA2, OGDH, PCLAF, PLCB3, IGFBP1, RREB1, BTBD7, TDRD3, APMAP, BEX4, CDKN2D,
ZSCAN32, AGER, HLA-DRA, ART3, PKIG, ATP5PO, AGTR2, PARD3, NRTN, KCND3, AP3B1, IPO7, PTMA, CDK16, SLC26A1, ADCK2, LMX1B, BNIP3L, HDGFL3, C2CD2L, NR2E3, BCL10, ATP5F1D, C21orf91, HLA-DMA,
RTN2, INTS3, BCL2L10, PTPRC, LINC01565, LLPH

Down-regulated or lower (148):
- AAK1 (AP2 associated kinase 1)
- ADAM30 (ADAM metallopeptidase domain 30)
- ALDH4A1 (aldehyde dehydrogenase 4 family member A1)
- ALMS1 (ALMS1 centrosome and basal body associated protein)
- AMBN (ameloblastin)
- AMELX (amelogenin X-linked)
- AMPD1 (adenosine monophosphate deaminase 1)
- AMPD2 (adenosine monophosphate deaminase 2)
- ANGPTL2 (angiopoietin like 2)
- ANO10 (anoctamin 10)
- AP3S2 (adaptor related protein complex 3 subunit sigma 2)
- APBA1 (amyloid beta precursor protein binding family A member 1)
- APOC1 (apolipoprotein C1)
- APP (amyloid beta precursor protein)
- ARG2 (arginase 2)
- ARHGEF40 (Rho guanine nucleotide exchange factor 40)
- ASB1 (ankyrin repeat and SOCS box containing 1)
- ATAD3A (ATPase family AAA domain containing 3A)
- ATG12 (autophagy related 12)
- ATP6V1D (ATPase H+ transporting V1 subunit D)
- ATP8B4 (ATPase phospholipid transporting 8B4 (putative))
- ATPAF2 (ATP synthase mitochondrial F1 complex assembly factor 2)
- BABAM2 (BRISC and BRCA1 A complex member 2)
- BACH1 (BTB domain and CNC homolog 1)
- BAD (BCL2 associated agonist of cell death)
- BCAR3 (BCAR3 adaptor protein, NSP family member)
- BECN1 (beclin 1)
- BMP10 (bone morphogenetic protein 10)
- BZW1 (basic leucine zipper and W2 domains 1)
- C11orf24 (chromosome 11 open reading frame 24)
- C1orf35 (chromosome 1 open reading frame 35)
- C2CD2 (C2 calcium dependent domain containing 2)
- C5 (complement C5)
- CALU (calumenin)
- CCHCR1 (coiled-coil alpha-helical rod protein 1)
- CCL22 (C-C motif chemokine ligand 22)
- CCR9 (C-C motif chemokine receptor 9)
- CD63 (CD63 molecule)
- CD7 (CD7 molecule)
- CDC42 (cell division cycle 42)
- CDH18 (cadherin 18)
- CDK12 (cyclin dependent kinase 12)
- CDK6 (cyclin dependent kinase 6)
- CEP112 (centrosomal protein 112)
- CFDP1 (chromatin remodeling protein CFDP1)
- CLDN15 (claudin 15)
- CLEC4M (C-type lectin domain family 4 member M)
- COASY (Coenzyme A synthase)
- COPS8 (COP9 signalosome subunit 8)
- CPN2 (carboxypeptidase N subunit 2)
- CPSF6 (cleavage and polyadenylation specific factor 6)
- CUL9 (cullin 9)
- DAG1 (dystroglycan 1)
- DBP (D-box binding PAR bZIP transcription factor)
- DDX4 (DEAD-box helicase 4)
- DENND1C (DENN domain containing 1C)
- DGKZ (diacylglycerol kinase zeta)
- DHPS (deoxyhypusine synthase)
- DIAPH3 (diaphanous related formin 3)
- DMAC2L (distal membrane arm assembly component 2 like)
- DMWD (DM1 locus, WD repeat containing)
- DNAAF2 (dynein axonemal assembly factor 2)
- DNAJB4 (DnaJ heat shock protein family (Hsp40) member B4)
- DSCC1 (DNA replication and sister chromatid cohesion 1)
- DUSP1 (dual specificity phosphatase 1)
- DUSP14 (dual specificity phosphatase 14)
- DYNLL1 (dynein light chain LC8-type 1)
- EDNRB (endothelin receptor type B)
- EGR4 (early growth response 4)
- EIF5 (eukaryotic translation initiation factor 5)
- EML3 (EMAP like 3)
- EPOR (erythropoietin receptor)
- ERC2-IT1 (ERC2 intronic transcript 1)
- FAM222B (family with sequence similarity 222 member B)
- FBN1 (fibrillin 1)
- FBXW12 (F-box and WD repeat domain containing 12)
- FBXW4P1 (F-box and WD repeat domain containing 4 pseudogene 1)
- FGF18 (fibroblast growth factor 18)
- FHL1 (four and a half LIM domains 1)
- FLOT1 (flotillin 1)
- FMO5 (flavin containing dimethylaniline monoxygenase 5)
- FOXO4 (forkhead box O4)
- FPR3 (formyl peptide receptor 3)
- FSTL3 (follistatin like 3)
- GABRG2 (gamma-aminobutyric acid type A receptor subunit gamma2)
- GAP43 (growth associated protein 43)
- GARRE1 (granule associated Rac and RHOG effector 1)
- GFER (growth factor, augmenter of liver regeneration)
- GPR161 (G protein-coupled receptor 161)
- GRAMD1C (GRAM domain containing 1C)
- GRK4 (G protein-coupled receptor kinase 4)
- GSK3A (glycogen synthase kinase 3 alpha)
- H2BC8 (H2B clustered histone 8)
- HEG1 (heart development protein with EGF like domains 1)
- HEY1 (hes related family bHLH transcription factor with YRPW motif 1)
- HGH1 (HGH1 cochaperone)
- HK1 (hexokinase 1)
- HOPX (HOP homeobox)
- HROB (homologous recombination factor with OB-fold)
- ICAM3 (intercellular adhesion molecule 3)
- IL6ST (interleukin 6 cytokine family signal transducer)
- IQGAP1 (IQ motif containing GTPase activating protein 1)
- LSM14A (LSM14A mRNA processing body assembly factor)
- LYRM1 (LYR motif containing 1)
- MARS1 (methionyl-tRNA synthetase 1)
- MOK (MOK protein kinase)
- MSX1 (msh homeobox 1)
- MTERF3 (mitochondrial transcription termination factor 3)
- MYDGF (myeloid derived growth factor)
- NENF (neudesin neurotrophic factor)
- NOSIP (nitric oxide synthase interacting protein)
- NOX4 (NADPH oxidase 4)
- NOX5 (NADPH oxidase 5)
- NRAS (NRAS proto-oncogene, GTPase)
- NUP93 (nucleoporin 93)
- OARD1 (O-acyl-ADP-ribose deacylase 1)
- OTUB1 (OTU deubiquitinase, ubiquitin aldehyde binding 1)
- OXCT1 (3-oxoacid CoA-transferase 1)
- P4HTM (prolyl 4-hydroxylase, transmembrane)
- PAK6 (p21 (RAC1) activated kinase 6)
- PCM1 (pericentriolar material 1)
- PGRMC1 (progesterone receptor membrane component 1)
- PLXND1 (plexin D1)
- PPP1R14B (protein phosphatase 1 regulatory inhibitor subunit 14B)
- PRDX6 (peroxiredoxin 6)
- PRR7 (proline rich 7, synaptic)
- PSMA2 (proteasome 20S subunit alpha 2)
- PUM2 (pumilio RNA binding family member 2)
- RALA (RAS like proto-oncogene A)
- RBPJ (recombination signal binding protein for immunoglobulin kappa J region)
- RFC2 (replication factor C subunit 2)
- RNASEH2A (ribonuclease H2 subunit A)
- RPIA (ribose 5-phosphate isomerase A)
- RPN1 (ribophorin I)
- RRN3 (RNA polymerase I transcription factor RRN3)
- RUNX1 (RUNX family transcription factor 1)
- SEC61A2 (SEC61 translocon subunit alpha 2)
- SNHG20 (small nucleolar RNA host gene 20)
- SNTB2 (syntrophin beta 2)
- SPAG7 (sperm associated antigen 7)
- SPPL2B (signal peptide peptidase like 2B)
- TERF2IP (TERF2 interacting protein)
- TLCD3A (TLC domain containing 3A)
- TRAPPC6A (trafficking protein particle complex subunit 6A)
- TXNL4B (thioredoxin like 4B)
- USP1 (ubiquitin specific peptidase 1)
- VPS28 (VPS28 subunit of ESCRT-I)
- ZNF586 (zinc finger protein 586)
